Organism: Homo sapiens
Source: Harmonizome dataset Carcinogenome Chemical Perturbation Carcinogenicity Signatures
Set type: small molecule perturbation
Association: gene-small molecule perturbation associations by differential expression of gene following small molecule perturbation
Measurement: gene expression by L1000 assay

Increased expression (1000):
TRAPPC6A, CCNA1, PPP1R13B, CHMP6, NFKBIE, MSRA, MAPKAPK5, FCHO1, INPP4B, LCN2, PLSCR1, GHR, NCK2, SHB, RAB21, CXCL2, CORO1A, GFOD1, TERT, IFNAR1, PPARG, ABCC5, DNMT3A, RAB11FIP1, CSK,
BZW2, CAPN1, RRS1, TENT4A, H2BC21, NOTCH1, SNAP25, CCL2, TGFB3, DFFA, NIT1, UBQLN2, IL1B, PAF1, STX4, HEBP1, NR1H2, CIAO3, CPSF4, NXPH3, ARMCX4, ZNF589, OXCT1, PRR15L, GABRA4,
FUT1, SLC27A3, TRHDE, C2CD2, PRSS16, SNX7, ATP11B, CACNG3, OR10H3, BUB1B, CDC45, CCDC92, GPR176, EGR1, MLLT11, HAT1, TAS2R3, MOK, KCNA1, ARL4C, GPATCH2L, JCAD, NFKBIA, PRKCQ, TCEA2,
SQOR, P2RY4, PTK2B, EML3, CLDN14, TRIM13, CHST4, DGKB, HTR3B, PCDHGA11, FRMPD4, SYP, CAMTA2, KIF26B, EFNB3, MMP2, ALX3, GDAP2, P4HTM, NGRN, MOB3B, SARM1, PTGIR, PRKX, SOCS2,
PTMS, NHLH1, HMOX1, APOL5, LIN7B, COLEC10, ADCYAP1R1, NFATC4, SYN1, LYN, FSHR, LRRK1, COL4A1, HSPA1A, EMC10, IL22, ZBTB3, CAB39L, PKDREJ, PRKG1, PCDHB1, VSX1, FZD1, DNM1, GPR85,
CPLX3, SOX2, SCN8A, PTGS2, CHAC1, TIMP2, ITFG1, FSCN2, FEZF2, DYRK3, ARPIN-AP3S2, IER5, GRIN2A, LOC124900193, AIPL1, NECAB2, GRIN2B, MYL9, PEX11A, SLC5A2, DUSP11, INA, FAIM, VAV3, LUZP4,
HCRTR1, ST3GAL5, PTPN1, PRDM14, DPH2, CHRM2, RYR2, HTR1E, CBR1, PLA2G4A, OR10J1, PRKAG2, GNAT1, GPC1, LOXL1, GDPD5, TIMM50, SAMD4B, SLC24A4, TAF5L, AANAT, TDRD12, SNCB, ADAM11, ADAM30,
SLC9A3, FBXL12, SMIM40, RFPL3, ACTL6B, PIK3CA, THRB, CYB561, KIAA1549L, VPS28, PDE1B, SFTPB, PRKCE, OPRD1, KCNIP2, ZNF221, OR1G1, LGALS13, GADD45A, TAS2R13, PMFBP1, PLP2, KIAA1614, GPRC5D, KIF5A,
EMX1, GPR50, SORBS3, NPY4R2, ARID5B, CCDC57, MC3R, CAMKV, HAO2, TSC22D3, KRT83, CEBPZ, ADGRG1, BSN, SH3BP5, TAB1, OPN1SW, GABRD, SPIN2A, RNF122, TAS2R4, GNAT2, RIPK4, SCN2A, TNFRSF11B,
ROBO3, MC5R, ENTREP2, CRYGB, AQP7, PARM1, CD200R1, GPR45, FOXH1, ST8SIA3, TRPC6, E2F2, TIPARP, RFNG, MAPK11, SIK2, FOXJ2, PCDHA6, DFFB, PELI1, POU6F2, PRDM9, HTR6, PLEKHF1, SYNPO2,
ZIC3, C5AR2, BAD, BTK, KIR3DL1, CA8, FGF5, MYOZ3, NHERF4, IQSEC3, PLA2G2F, PIK3R5, CRYGA, MCHR1, DMTF1, NMBR, THSD4, DNAJB5, RUNDC3A, MGAM2, HOXA1, MAMLD1, TMEM223, SCN4A, GABBR2,
HSPB3, PROP1, TP73, STXBP5L, NEUROG3, OR5I1, LOC102725023, GAN, CIBAR1, PRRG3, COL19A1, LGI2, REM1, HTR1B, USP29, HYI, GIPR, H2BC12, KCNAB1, OR2C1, MEST, JPH3, AGAP2, RNASEL, CSNK1E,
CACNA1C, C2CD2L, KIAA0319, APOBR, DNAH2, NIPSNAP3B, GRIK4, DKK3, NPHP1, AP3B2, AURKB, COQ8B, YPEL5, CCDC9, CDH9, SYN2, SPAM1, SNPH, FRRS1L, CAMK2B, POLM, KCNJ4, PITPNM3, TRHR, EXOC6B,
APBA2, GHRH, DRD1, CRELD2, SDK2, SLC8A2, IFT22, PYHIN1, HCN4, NTNG2, HERC6, PTPRK, FAABTP, SCN3B, WRNIP1, CLDN17, KCNE1, FGF23, GPR12, CYTH2, GHSR, TEF, GABRG3, G6PC2, GRM6,
TNFRSF11A, CABP1, SCN10A, KRTAP5-3, EDN1, DOC2A, CNKSR2, MAPK12, GNG13, GABRQ, CYP4A11, CHRM5, TBX4, GJD3, CACNA1F, EGF, GUCY2F, N4BP3, EMP1, CYP2A13, SSTR2, JHY, GNL1, SLC22A13, PACC1,
DRP2, RRH, CASP10, HOXB8, CCDC177, HOXA2, SLC17A7, ETV6, CALHM2, ZNF507, HOXC4, GJA4, ZNF549, OPN1MW3, TOPBP1, ELMO3, NPBWR2, ARRB2, ZBTB48, POU3F4, TFAP2A, NOL3, RFX3, INHBC, FN3K,
TACR3, ZNF154, CAPN9, BTNL2, NOPCHAP1, STK10, PTPRN, OR7A10, PDZD7, PAX1, GPR173, GPR21, CCDC33, ZNF74, OVOL3, SLC9A2, RXFP3, TRPV5, CRYBA2, NTSR2, EPHA7, KCNK5, FOXO3, TBXA2R, OR3A3,
ZNF613, NDUFAF5, IL36R, MMP24, KCNJ5, ZNF804A, SPATA7, SERPINB2, TMEM158, CETN1, SCRN3, MTNR1A, ETV3, CAMK1G, KCNA10, GJA9, ZNF235, INKA2, GPRIN1, ALK, CDKL3, ZKSCAN3, KRTAP2-3, BNC1, CEACAM4,
ERBB4, B3GALT5, SNAP29, PMAIP1, BCO1, GPR162, OR1D2, CDPF1, KCND1, PAX4, GABRR1, GRID2, SSTR4, NCS1, RASAL1, TRIM2, MYO16, CEBPD, ADH1A, KCNB1, FGF18, BEST2, EMILIN2, PTK2, BARX1,
GFM1, UBE2W, STIMATE, EPHA4, SH2D3C, SRI, CAMK2A, PPIL6, RTL8A, GRPR, BEGAIN, KCNJ14, USP27X, PARP6, GJB4, OTOR, NR5A1, GJB5, NOL6, SCRT1, CRYBA4, RBPJL, PRH1-TAS2R14, CFLAR, OR12D3,
HSF4, SLC35A1, TRAPPC14, TXNL4B, LINC02854, VENTX, HPCA, NAB2, SLC22A14, MKNK1, WNT3, PLEKHG6, TBC1D15, HECW1, TBX5, ANO2, IL1R1, INSIG1, ADCY6, KCNH6, RHBDL1, MMP19, HUNK, ALOXE3, ST18,
CCDC144A, DNAJA4, PHEX, LZTR1, B3GALT4, CAMSAP2, UCP1, PPP2R5E, OR2J3, CA7, TBR1, BRSK2, UNC13A, PRMT8, RASL10A, ZFPM2, HSPA6, TAS2R7, SLC6A5, FGFBP1, CINP, DPF1, TAS2R16, GABRA5, IFNW1,
CACNG2, B4GALNT1, CACNB3, OR11A1, GCM1, SNAI1, KMT2D, PACSIN1, OR7C1, BRS3, FOXE3, RAPGEF3, ONECUT1, DHRS9, SLC5A4, MUC1, FKBP6, CDADC1, PRDM11, DNAI4, MYBPC3, CCR9, TULP2, SPSB1, AK5,
CHD6, PGLYRP4, RPS6KA6, TAC3, ARHGEF4, SIGLEC6, OCM2, EPHB1, AJAP1, TMEM265, PDE9A, DIPK2B, AIRE, BMP10, ADAMTSL4, KIRREL1, ZNF234, RAI14, ADGRB2, IL26, PRAMEF13, POU4F3, DOK5, TFAP4, A4GNT,
SV2A, KCNJ8, XCR1, BDKRB1, H2BC17, PKD2L2, MAPK10, ADAMTS12, TEX15, FCRLB, CLEC5A, INO80D, SRCAP, NKX2-5, RIN1, PPM1E, SCAMP5, RTN2, RGCC, PLEKHG5, KCNJ9, NEU3, FAM153A, TCF7L1, GLRA3,
PSG2, PPP6R2, RGL4, RTL10, PURG, KRT32, OR3A1, NGF, ASCL3, MIMS2, IKBKE, HAO1, DUSP21, CCT8L2, SLC2A4, RFTN1, CRX, FGFR2, RFX1, MTFR1, KCNG1, H2AJ, CABP2, ZNF514, PCDHGB5,
SLC7A4, GLRA1, LRFN3, EFR3B, TULP1, TEC, PNMA3, OR7E24, AKAP5, SLC6A13, CBFA2T3, GABRB2, PLXNB1, GPR37L1, NEUROG1, OXCT2, CABP5, HPCAL4, CNGA1, JUN, PRELP, GPR87, GRM5, TACR2, PRDM5,
HS3ST2, KCNC1, FBXW10B, OPCML, MAGEC3, RCBTB2, CRHR2, PTPRT, TPBG, NCAN, CAMK4, DRD3, POLR1B, PGAP4, ATP1A3, TLL2, IL25, KCNH1, OR2F2, NMRK1, CCDC71, TREH, S100A4, MOGAT3, RGS19,
ACOXL, H1-5, CHKB, NRP2, KCNJ1, TRIM49B, TNFSF8, MYBL1, CARD14, KCNMB3, IQCC, IMPG2, FOXC1, EGR4, IGFBP3, ALAS1, CYSLTR1, RARG, H2BC3, CEP72, ZNF362, NEUROG2, RDH5, THPO, CALCR,
ACTL8, FBXL7, HOXC5, GCNT4, SLC34A2, IFNA5, VAMP1, PPARD, AKT3, KRT37, DPYSL3, HOXD12, B3GALT1, GLI2, GRIN2C, H2BC15, CNTN2, VPS50, LHX3, PACS1, CAV1, TCP10L, TMEM143, SPINT1, DGKA,
GPR15, GRK1, TAS2R9, KLF8, CYP7B1, SLC7A10, KIR2DL5A, TRIM49D2, TPO, OCA2, SEC14L4, CASS4, NEU2, H4C7, OR2B2, TMEM40, ARHGEF9, NIPAL2, MMP25, KCNC4, ICAM5, IL9, KCNB2, PDE12, CYSLTR2,
GYPC, GBA3, SRD5A2, TCIRG1, ZNF33B, KIF24, DAO, CEP41, KDM7A, SEMA7A, GUCA1B, GJA5, SRD5A3, PCDHGA9, GFRA4, ANXA1, EPS8L1, PDE6A, TEX13A, GNG4, PRAMEF10, GPR63, TMEM35A, TRANK1, EYA3,
SSTR3, CYP2A6, OPRK1, STARD8, ARC, OR1E1, MYO9A, GALNT8, PSG11, ATP8B3, THAP7, PRR14L, MSI1, CLXN, SLC4A3, RNF44, RASL11B, TRIM46, NAXD, TBX6, GLT8D2, CDC50B, CD9, PRKACG, XDH,
CALCOCO1, HTRA1, FOSL1, HSD17B6, AVPR2, NCR1, ROM1, RAC2, PHF13, SIRT4, ANGPTL2, CTBP2, NALF1, MLNR, ANKRD2, GFOD2, ADAM21, FRMD1, HSF1, CDC42EP3, EPN3, ZNF780B, TULP3, HTR2A, IQSEC2,
ZNF124, BHMT, SULF1, FAM107A, E2F4, ARNT2, KIR2DS4, RING1, ZBED2, UTS2, NPVF, KLHDC8A, TAAR2, SH3GL3, GTPBP2, GAD2, ZNF225, MOCS1, SPIDR, CAMK1D, SPINT4, CFAP46, PCDHGA1, ATP2B3, WNT5B,
SPOCK3, GRM7, SLC16A2, MYO3A, PTPRN2, SIGLEC9, GALR3, ADAM18, IFNA10, SPON1, NUDT11, DRC11, TDRKH, AVPR1A, CRIPTO3, CRYBG3, DOP1B, MASP1, BACE1, ESS2, SLC6A12, IL19, GPRASP1, HS3ST3A1, FAM135A,
IL12RB1, MAGIX, SRF, WNT4, TBC1D30, SLC22A2, EPHA3, ELAC1, GCM2, CRYBB1, RPE65, PROZ, EPAS1, CD83, ZFP2, HCRT, GPR75, CALB2, CA4, FABP2, TRPM8, ZNG1A, IL4R, F11R, FGF12,
GP5, PAPOLG, TMPRSS6, PITPNC1, SLC5A7, KITLG, ARHGEF15, ABCC8, OR7C2, ADCY2, YIF1B, CROT, POU6F1, STARD5, GPR27, DCAF16, CHRNA10, BRD9, SPICE1, RNF17, WNT7B, TBX1, NR5A2, NDST3, SPACA1,
ZNF81, TNFAIP8L2-SCNM1, PTPN7, DNMT3L, ASH1L, KDM5C, LIN37, CDK5R1, EXO5, TCEAL2, INSRR, ADAMTS13, MEF2C, HRK, PREX2, KRT12, ZNF215, GNAO1, SCCPDH, BRME1, SLC1A7, SLC20A2, PARD6A, ZBTB5, DELE1,
SLC34A1, ASCL2, CEMP1, ADH7, NEUROD4, ESR2, HOXA3, CDX4, ZNF343, ASIC3, TRIM11, ZNF407, EFNA2, GPR32, CENPO, DLX4, PPP1R10, SEMA6B, MEIS2, LAP3, PAX7, OR1A2, PARP11, FAM20B, ZNF80

Decreased expression (1000):
PROS1 RPS4Y1 PSMG1 MRPS16 GLOD4 LRPAP1 TM9SF2 RPIA B4GAT1 SLC7A5 PARP1 GALE DHRS7 CNDP2 TIMM9 PPP2R3C ETFB LBR SNX6 ABCF3 PCBD1 ZDHHC6 ENOPH1 SACM1L PUF60
CRYZ PYCR1 TXLNA CDK4 CD320 SPAG4 PCCB FASTKD5 IARS2 TSEN2 STUB1 CEMIP2 SLC35B1 ARFIP2 GAA SDHB MRPL12 CLTC PLEKHJ1 TOMM34 ASCC3 POLR2I SKIC2 UBE3C TCERG1
TNIP1 INTS3 HSD17B10 PGAM4 VAT1 HSD17B11 AKR7A2 BLCAP HDAC2 ACOT9 SEC61A1 TM9SF3 NNT GET1 CDC20 BLMH TIMM13 PGM1 PLOD3 TSPAN4 PKIG RNASE7 KDM3A PIK3R4 RFC2
BST2 LYRM1 ATP1B1 ANXA7 GNAS SCAND1 DDB2 CHMP4B POLR1A PSME1 DYNLT3 MLEC CEBPA GNA11 CHPT1 TARBP1 C2CD5 STK25 CCNA2 EPRS1 LGMN ABCB6 LYPLA1 TRAPPC3 CDK6
HMGA2 MYDGF POLE2 UQCR10 ATP6V0B KDM1A CCT7 SH3D19 ALDH18A1 GLRX COPB1 AMDHD2 ADO RPP38 GNPDA1 KDELR2 PEBP1 NAP1L4 DCK BLVRA DAG1 STMN1 STAMBP TOP2A SLC5A6
IER3 TMED10 NUDC GTF2A2 BUD23 MAP3K4 CCT3 MELK RGS2 DCTD ATP5IF1 ELOVL6 CARMIL1 GTPBP8 KLHL21 CMC2 GMPPA CASC3 MTO1 EDF1 SUPV3L1 COPG1 LAGE3 NDUFA3 PMPCA
SHOC2 TGFBR2 TSPAN3 PRPF39 UGDH LSM6 AFG3L2 RPS26 UBE2C TACC3 NIPSNAP1 RPS29 PRCP HNRNPH2 SUV39H1 ELAVL1 SLIRP MRPL23 SELENOF CRTAP LOC112694756 SSR1 NPC1 SEC23A RTRAF
RBBP4 SPCS1 RPL7A AAR2 IQGAP2 PXMP2 SLC25A46 RPL23A KRT10 RBKS PTER GTF2E2 PSME2 ADI1 RPLP0 RPS13 SRP54 ZNF274 RNF4 MAGED1 ECHS1 RPLP1 ARMCX6 CPVL DYNLRB1
BABAM2 RPS15 MICALL1 RPS19 STT3A ASF1B MAN2B1 PDSS2 RXYLT1 PIP5K1B DHRS11 SF3B5 CCT4 RPS23 SNRPF LPGAT1 EAPP RPL39 MNAT1 MGST2 FIS1 DCPS IGFBP1 AGMAT EBNA1BP2
TXNDC5 XPNPEP1 RPL41 MCUR1 RPS12 SLC2A8 PSMD10 CNOT7 ACAA1 CARM1 EXOSC10 PTPN12 EIF4H CDK1 RPL32 MRPL19 CDC123 MBNL3 EIF4EBP1 LSM7 CLPX BCL7B NDUFA1 EEF1A1 BDH1
PHGDH COMMD1 PLOD1 CASP7 GRPEL1 POLR3D HKDC1 PLIN3 TMEM248 RPS18 KANSL1 LSM4 SNX17 PLK1 EPB41L2 TOMM70 PPP1CA TFB1M SSR2 UQCRQ RPN1 RNF167 ZMPSTE24 VKORC1 CNIH1
FXN FDFT1 NDUFS5 PSMB1 PSMB3 CD151 RPL27 CHEK2 BECN1 URM1 SPTAN1 NCOA4 RPL7 XPO6 TMX1 IDE ATP5ME RPS17 SLC75A1 P4HA2 ZW10 RPL36 RNPS1 CAPN7 SLIT2
SLC2A6 ARL6IP1 ZNF586 NAALADL1 RPS10 CBX3 ARHGAP19 MUL1 TRPC4AP HACD2 LGALS3BP EMC8 WDR83OS RPL37 SLC35H1 SBNO1 CHUK WDR1 ITGB5 PPIC SOAT1 RPS2 CDKN3 PMM2 SPTLC1
SCARB1 SRSF9 MID1IP1 ASPSCR1 SMARCA4 RPS15A ID2 TMED2 SUCO ERH ANXA5 PPIA IBTK DLGAP3 ZNF443 ODAM FKBP3 PEX3 RPS27 RPL9 NUTF2 ODF2 CTBP1 ARCN1 APOH
COCH PIP4K2B SEH1L AGA C5 RPS4X KIF14 RPL26L1 EML4 BTN3A2 TMCO1 ACTMAP ZBTB11 DAZAP1 ATRAID MTCH2 CNPY2 NPC2 STAT1 DDOST RPP30 JPT1 QDPR MRFAP1L1 G6PC3
CAAP1 SRMS RPN2 SPTBN1 MYCBP RNMT TM9SF4 ISCA1 LRIG1 KIF2C UBA6 IGF2R PRDX4 APOA1 UROS TBCB MARCKSL1 RPL36AL ENDOG RAB8A GLT8D1 RFK NELFB APOC3 RPS3A
COASY RPL30 OAZ1 PRDX1 COX6B1 COX7B SEC24C KHDC4 HDAC1 GAS2 RPS6 RPL11 ARL6IP5 MMP24-AS1-EDEM2 RRAGA DSN1 ATP1A4 COL9A3 TLCD3A PGRMC1 LAMP2 CSTF3 ERBB3 ANKRD10 LARS2
TMEM147 TSPAN6 P4HB EIF3B CSE1L CHEK1 CYTH1 ANAPC1 GABPA NDUFS6 USP22 MEAF6 SMARCD2 ANAPC5 AGBL5 DHX29 COMMD3 ATMIN TMEM45A PCM1 TUFM GADD45GIP1 RPL14 ITPRID2 RPL6
HSPA4L PSMB10 ERBB2 EZH2 SEC13 APOA2 CTSA DNAJC10 GATB NDUFS8 HSF2 CDA PLAC8 ITGB1BP1 SLC19A2 SNRNP25 SCML1 YTHDF2 KRR1 COX8A GNG7 PITRM1 RPS25 SLC30A9 PIEZO2
COMMD3-BMI1 ZNF761 USP7 P3H4 UGCG LTF TIMM44 APPL1 TMEM50A TBC1D3G FER NOAZFP ABCE1 GNAI2 CTSG HNRNPM CD164 ASAH1 APOB IMPA2 DDB1 RPL13A GYS1 SEC23IP TNFRSF10B
AHSG ZNF518A MAP4K4 AKAP8 RPS6KA1 COX6C MCTS1 SEMA3B MRPS7 ENTREP3 PLA1A STK26 ATP5F1E TRAPPC4 OLA1 UBB TFDP1 RPL35 ATP5F1A COQ3 FAM216A MAPK6 NAGPA SEMA4D DNAJC8
EXOSC9 ZNF556 SEC31A SRPRB NPR2 AKT1 DMAC2L NDC1 WAPL SCAF8 FTL SMPDL3A DENR UFL1 COX5B CAB39 ACTR10 GCSH HSPE1 DHCR7 NRBF2 SNRPC TIMM23 DSG2 CEP43
PSAT1 PPM1H DDAH1 SUPT16H PFN1 ACTG1 PRPS2 CHKA NAE1 METTL22 LDHD WDR82 ZDHHC3 PSMD3 PRKAA1 TMEM38B DECR1 HNRNPA2B1 CBFB SAMM50 SEC24A SLF2 IL32 RPS16 PSMB4
TUBG1 RPS24 CHCHD3 SEC61G RPL19 TSPAN13 LASP1 DKK1 ALG9 CDKN2A ATP6V0C MAEA U2SURP OTUD3 GPATCH8 PSMA3 MED28 FRG1 RPS27A TMED3 SARAF PABPC3 ARPC5L RPS8 TBCA
EMID1 NEDD8 IDH3A PMF1-BGLAP DDX1 ATP6AP1 ITIH2 SPINK2 TTC28 GCNT1 RMDN1 TP53 PLS1 NDUFA8 NDUFC1 ERP29 RPP40 PPP1R8 FBXL4 RPL21 COLGALT1 NDUFAF3 ATG9A PARP4 AMBP
ANKRD17 TBP CETN3 PSMB7 GLB1 MED24 SCML2 CPPED1 PRMT1 HNRNPU NOLC1 FAM50A GRSF1 TSNAX POLA1 CARS2 ATP13A2 HPS5 NCLN MVP DDX50 COG7 PTGES3 MRPL17 HNRNPR
PPP4R3A RETSAT DNAJC1 SERBP1 TDG KLC1 UQCR11 EEF1B2 NELFA RPL4 GOLGA7 GCH1 RUVBL1 RALB CTR9 JADE1 RPL12 GCA RBBP5 CH25H RWDD1 CCND1 SEC16A COPS4 DDX52
MEMO1 ASNS ATP5F1B EIF1AY HEATR3 SERPINE1 TMEM11 UBP1 AGPAT5 G3BP2 THRAP3 TSPAN14 ATP5MC1 NME2 MALT1 USP33 SLC37A4 SULT2A1 B2M GATD3 LRRC20 ARPC4-TTLL3 SACS GMFB CENPN
NSD2 VPS4B EMC6 RFX7 ANXA3 IFITM2 SNAPC1 DBR1 FUT8 UTP20 PPIP5K2 MSL2 HPRT1 RCOR1 ASF1A IPO5 PIGK LAMC1 MAGT1 POTEF JTB HDDC2 AGTPBP1 POLR2G MPHOSPH9
POLR2L NFS1 PAICS INHBE SPG21 LYRM4 DBF4 UBE2M RPS27L SYNGR2 EIF4E ATP5MF ERLIN1 VAPA OXSM ALG8 SEPHS1 BIRC5 NPY TLE1 MRPS22 FAU COX7A2 CAPZB SRC
PGC KARS1 BAG4 KBTBD11 ARPC1A MTIF2 MRPS17 TMEM135 SLC33A1 DENND5A ANP32E PAFAH1B3 PDIA5 DTL HAX1 CD58 ADAM10 SLC39A6 ATP5MJ BCLAF1 DUSP3 EIPR1 YIF1A FAM169A ITGB3BP
YRDC TUBA3E SLBP REEP4 SET GPX3 XPOT CDIPT SEC61A2 HAPSTR1 RPL27A MORF4L2 PSMG2 CAPNS1 SGPL1 GPC3 DDX3Y SLC20A1 CPNE3 HOXA5 ATP6V1G1 RBM14-RBM4 GLG1 PYGL SERPINC1
CCDC90B APOO HLTF ATP13A1 CLIP2 PPA1 ANP32B GAK SEC61B ATP5F1C IDI1 SSR4 ARL6IP4 MRPS30 UBE2K PTTG1IP MTTP GTPBP6 RABAC1 PRKCZ SKIC8 TUBA4A GCFC2 CASK PTP4A2
PPP1R14B NME1 UAP1 TPT1 SCFD1 TECR ZCCHC24 GNG10 RHOA CAVIN2 PPIF UBA52 VPS26A TGFBR3 NONO HCFC2 MXRA8 CRYL1 HSD17B12 ARL10 RPS21 DEGS1 GALNT1 IDH1 COX17
RPS6KC1 DYNLL1 CHPF2 NUP210 ACOT8 PCMT1 ADNP2 EIF2S3 PEX10 PCNA UPF3A TMEM134 BZW1 INTS12 SEC22B LAMP1 CHSY1 RPS11 TARS1 SLC25A32 PJA2 SYNGR3 SNRPD2 NDUFA10 MPC1
NGLY1 SDHC PARN NR1D2 EED SUB1 LSM3 PRNP CYB5R3 MBIP ANAPC10 RPL18 MTF2 MPZL1 TPX2 QPRT S100P ORMDL2 PHB1 CRLF1 TMEM258 ZNF593 EXOC5 GZMK GALNT2
DNMT3B GEMIN2 ATP5F1D GOLGA3 AZIN2 DYNC1H1 TOMM22 CNOT9 MAPK1IP1L SCRIB GYG1 RBBP7 SLC39A14 ACBD3 ACY1 IMPDH2 ARPC1B UQCRC2 TRIAP1 SUZ12 FASTKD1 MSX1 TOP2B WDR18 UBE2A
HEXB VDAC2 UCHL3 HARS1 LRBA TMOD3 CEPT1 RETREG3 ASAP1 HMGXB4 PA2G4 XPO7 ZNF672 POMGNT1 TMED1 GAPDH CLPB TSLIG3A NDUFB4 EXOSC8 UTP18 VLDLR JARID2 VWA1 SOX9
DDR2 RNF187 ISOC2 SAC3D1 DUS1L IFT52 GDI2 POLR2F PCDHB16 HYOU1 SRSF3 DHRS2 BOLA2B NDUFA13 FIBP SREK1 FAM174C PDCD6IP S100PBP DIABLO SOAT2 PM20D1 MGA KDM5D AMFR
PIGT SEPTIN6 NUBP2 TRIM5 RPS7 FASTKD3 PTCD3 SERINC1 RDH11 RMI1 CPSF6 SNRPE TUBA1B CDK2AP2 SLC19A1 WSB2 CIAPIN1 ANO10 SSUH2 CKAP5 PSMD8 IFRD2 IGLL1 MRPL3 COX7C

Set: CRCGN009_HEPG2_24H:L08
4,4'-thiobis(6-tert-butyl-m-cresol) 20.0 um perturbation at 24 h in HEPG2 (Carcinogenome)
